Organism: Homo sapiens
Source: BioGRID ORCS
Library: CRISPRn (Kirkland, 2021) (CRISPRn, knockout, Cas9)
Format: Pool, positive selection
Genes scored: 396
Analysis: RSA
Study: Estoppey D (2021), PMID 34805786

Hits (396):
LAMTOR2, TAFAZZIN, CTPS1, ATP6AP2, MAP2K3, PPP1R2, HECTD1, MAPK14, KCMF1, PARN, PDCD2, WDR24, CIAO2A, EXOC4, EMC3, RHEB, SCAP, RPP25L, RPUSD4, CDKN1A, EXOSC4, CDK8, MRPL4, RIC8A, ACTR2,
MBNL1, CRKL, ICMT, ATP6AP1, MRPL55, ENO1, RPS16, PGP, TADA2B, PGD, MLST8, SSU72, OPA1, MRPL47, MRPS33, COMMD3, DPF2, AFF1, MRPL34, CIAO3, MCM7, ATP5F1A, ELL, PUS1, KANSL3,
RNGTT, H1-4, ERICH6B, ATP6V0C, MARS2, NDUFAB1, RRAGA, LAMTOR3, RPS15A, SAMD4B, MCMBP, RANGRF, RLF, MAP3K4, CARM1, RBMX2, LAMTOR4, ARPC4, NOVA2, ELAPOR1, MRPS35, SPOP, RSAD1, CRAMP1, FOXF1,
RAF1, GPR137C, SCRIB, CSNK1A1, USP16, PRELID1, TAF5L, ELF2, BAZ1B, AIP, ZCRB1, ATP5F1B, MRPL42, KRI1, IMPA1, HDGFL1, HK2, TP53BP1, PACC1, MBTD1, EFR3A, ADM5, ZBTB7A, PMM2, GET1,
MIPEP, GNA13, TUBB, SARS1, CYFIP1, EIF3A, MARK1, NPIPA1, ALG11, ASCL1, NEUROD2, RETSAT, KRTAP19-3, SPN, FARS2, SLC22A31, PTK2, ATXN7L3, GNA11, TBC1D5, MRPL3, SLC30A9, ACTR6, SRC, ACTR3,
RPLP0, ANKRD49, TGIF2-RAB5IF, ELP4, VEZT, RPL18A, SFRP1, WARS2, TENT4B, LARS2, GADD45GIP1, PRPF18, TRIM47, MYO19, CCDC27, HNRNPA1, NCBP3, IPO4, MRPS11, ZNF236, CHERP, PITRM1, YME1L1, TAF1C, PIK3CA,
DENND10, GPHN, ESRP1, CPNE3, MRPL23, TM7SF3, PCNA, FKBPL, TUBD1, MBTPS2, YARS2, RTL6, HTRA1, PPIAL4D, RETREG3, EPRS1, PHIP, SLC4A1, IQCC, TMEM147, WSCD2, RRS1, PLA2G5, TUBGCP2, GJD2,
POP4, CHCHD1, MAX, FDPS, MRPL52, H2BC13, WDR33, CTRC, PARD6B, LPAR2, STX5, TBL2, STIL, POLR1F, STOML2, BUD23, PFDN5, SLC26A9, RPL23A, YIPF3, STT3A, SGSM2, VBP1, IFT57, SLC35G1,
TRIT1, CIT, TCP1, H2BC6, GPI, GSE1, RPS8, SLFNL1, SERINC4, AFG3L2, AHCYL1, MIMS1, SLC16A5, DSEL, DAP3, POLR1C, TMEM131, MED23, FAHD1, PRR3, GNRH2, NUDCD2, TFAP4, MARS1, MRPS14,
NUBPL, FGR, VIM, GFY, ATMIN, SF3B3, NOG, FAU, SEPTIN5, TMUB2, OSTC, REXO2, GMEB1, PPP1R10, SLC46A2, RTTN, TSLIG3C, RAB27B, CDV3, HSD17B12, EXOSC7, HMOX1, KLHL35, RAD54L, ERMP1,
TUBAL3, TCF7L2, ALG14, IL17C, DNAJC30, SPATS1, HES3, ADSL, SLC13A2, IMPG2, HERC5, TLCD3B, ELOB, CIDEB, MYD88, EIF2AK3, QARS1, COMMD8, GDF5, PSORS1C2, SMC3, TICRR, CCDC191, ARL6IP1, ATP6V1F,
MTOR, RPL11, AMD1, DACT3, TSC22D2, RPL24, YIPF2, MOB4, PRKD3, CYP26B1, ACP7, STATH, MRPS10, TRIM32, DCTN3, PLPPR4, PNKP, SPDL1, WNK1, TGFBR1, ABCC2, KHDC4, KRTAP3-3, HECA, GRP,
PWP2, MYC, GTPBP3, NBPF11, VAPA, TLR9, DOP1A, CD22, SARAF, EXD2, MYDGF, ARMC6, CA12, TUBA8, CST1, G6PD, CDT1, TNFSF13B, DSP, CDK2AP2, PKLR, IFFO1, IGFL4, AKR7A2, FRS3,
TUBE1, CABLES1, REG1A, NSMCE4A, DDX49, RPF2, CEBPB, RYR2, KRT3, ACTA1, HAX1, NCDN, SLC35B1, SHROOM1, MVB12A, QRFPR, SMARCD1, INCA1, AWAT2, ARHGEF33, ERGIC2, MATN2, TLK1, SLC39A7, CENPV,
DBF4B, AQP2, SLC35A5, RIN3, YLPM1, TMPRSS11D, TAP1, SLC22A16, GAR1, PCDH12, SERAC1, CCDC74A, MRPL18, TIGD2, ASCC1, C2, CLDND2, ZMAT3, GPALPP1, FOLR1, SLC25A22, PTAR1, PRPH, CYP2B6, PELO,
NT5DC3, WDR83OS, ELAC2, MCM5, KLHDC8A, MMP26, POU4F3, GPR153, PODXL2, NCKAP1, DMRTA1, CCT2, MRPL57, EHD2, SCRN2, SHCBP1L, EME1, TIMM8B, TMEM278, ERCC2, JUND

Screen: Increased resistance to drug in HCT 116, JQ1 1 µM
KO of hit genes results in increased resistance to JQ1|Authors used a threshold of RSA.Up < -2 for significance
Cells: HCT 116 (Colorectal Cancer Cell Line)
Setup: Drug Exposure, 15 Days, JQ1 1 µM
Phenotype: response to chemicals
